Set: CRCGN013_HEPG2_24H:L15
Species: Homo sapiens
Database: Harmonizome dataset Carcinogenome Chemical Perturbation Carcinogenicity Signatures
Description: emodin 5.0 um perturbation at 24 h in HEPG2 (Carcinogenome)
Set type: small molecule perturbation
Association: gene-small molecule perturbation associations by differential expression of gene following small molecule perturbation
Measurement: gene expression by L1000 assay

Increased expression (29):
P4HTM LYN ABCC5 STK10 RPP38 C2CD2 HLA-DMA MYLK PPARG NOSIP MAPKAPK2 LCN2 AMDHD2 ATP11B HOXA10 DDX42 IKZF1 TXNRD1 ABCB6 AGL PFKL UGDH GSTZ1 MAST2 TOR3A
JADE2 DCUN1D4 RRS1 ABHD4

Decreased expression (19):
- BLCAP (BLCAP apoptosis inducing factor)
- TLCD3A (TLC domain containing 3A)
- COG7 (component of oligomeric golgi complex 7)
- OXA1L (OXA1L mitochondrial inner membrane insertase)
- TSPAN4 (tetraspanin 4)
- CCDC86 (coiled-coil domain containing 86)
- MAP7 (microtubule associated protein 7)
- MRPS2 (mitochondrial ribosomal protein S2)
- ZNF586 (zinc finger protein 586)
- TUBB6 (tubulin beta 6 class V)
- LOC124907782 (dual specificity protein phosphatase 22)
- HERPUD1 (homocysteine inducible ER protein with ubiquitin like domain 1)
- TMEM109 (transmembrane protein 109)
- FGFR4 (fibroblast growth factor receptor 4)
- HMGCS1 (3-hydroxy-3-methylglutaryl-CoA synthase 1)
- ST6GALNAC2 (ST6 N-acetylgalactosaminide alpha-2,6-sialyltransferase 2)
- MAPK13 (mitogen-activated protein kinase 13)
- ACADL (acyl-CoA dehydrogenase long chain)
- ZMIZ1 (zinc finger MIZ-type containing 1)
